# ETV1 (DataSet_01_36)

Organism: Homo sapiens
Source: KnockTF
Method: differential expression after knockdown or knockout of a transcription factor or cofactor; direction is not given

Most changed genes, in the source's order (500):
PROM1 ETV1 GDF10 GPR20 TMEM163 KCNJ8 FABP4 TIMP3 CTSL PIK3CG EDN3 SOCS1 C1QTNF7 KIAA0040 PLAT MLLT11 PCP4 PTPRE STIM2 ADH1C ITGA8 ALDH1A3 CBX6 SQSTM1 AFAP1L2
RPS7 GEM DKK2 KCNJ2 IQGAP2 SIPA1L2 LGALS3BP ALDH1A2 DUSP6 GPBAR1 NDRG1 PTH2R RGS4 NPR3 COL4A1 TENT5C ADH1A TIPE1 FABP5 PNPO XCL1 CA2 SULT1C4 SERBP1 DYNLRB1
KLHL23 HLX TNFSF18 PDIA5 PCDH17 ALDH1A1 SMYD4 CLMP EVI5L LGI2 KCTD10 CKMT1A F2RL2 C1QTNF9 ITGA1 CGNL1 PIK3IP1 GCM1 SPIRE2 HACD1 LIN7B CXCL12 DISP1 KCNK12 ZNF503
SNRK GFOD1 TBC1D19 IFI35 NR2F1 SOX8 HDDC2 ISOC1 CHFR HES1 RCN3 RAB21 HSPB8 FOXA1 CUL5 CLDN12 GINS4 SYTL2 ISLR RERG H19 SCG2 CELSR3 MXRA5 TXNIP
MYLIP IGF2-AS P3H2 PACS1 TAPT1 BRINP1 IFNAR1 RHOQ TAP1 SERPINI1 PRKCQ SLC12A2 ACSS1 WWC1 GNL3L TMEM14A OLFML2B CHSY1 SYT11 NSG1 TBX2 OLAH FBLN5 ADD3 TSPAN5
ANXA3 TYMS SNORD56 PANX2 EHD1 BTNL9 MOXD1 NKIRAS1 PDXK NEMF LXN FKBP11 NOSTRIN RTTN ANG GREM2 IQCN CRISPLD2 IGFBP3 PLAGL2 KANK2 GRAMD2B PRPS1 GABARAPL1 CREB3L2
FOXF2 CDH11 CBLB PXDN COPS6 ACTG2 H2AC25 RAB10 PIP5K1C SLC36A1 SFRP1 PLEKHF1 DAP ITGA10 PDE2A PCOLCE2 SLC43A2 MT2A HMMR GRIN2C PRRC1 TMEM145 KLF9 PIEZO1 RRM2
CLDND2 TRAF3 VTCN1 GARRE1 LITAF ZBTB20 SNRPC ACKR3 MAPRE3 KLF11 TMEM237 LMO4 TNFRSF12A PNPLA6 HOXA5 EMILIN1 LIPG SAMD11 CYP4V2 SOX21 GPC3 LMO2 SGO1 ECH1 RCAN2
TCF12 MMP3 CKAP2L SLC11A2 RSRC1 SVIL LIPA CASD1 CALD1 TIGD5 NOP53 SLC27A1 PHACTR2 UHRF1 RPL23AP7 AFG3L2 PKD1 ASF1A SOWAHC FSCN1 SVEP1 CCNB2 NME7 MT1A CENPN
EIF2AK3 TTC1 DSG2 SPCS3 PALD1 VANGL2 CXCL14 JUND GNAI2 COL13A1 CLEC3B ZCCHC9 ENG RDH10 ETV5 RGS10 COL1A1 GRAMD1A ERO1A CRIPT KCNF1 HOXD12 GNG12 UGCG S100A10
MMD PDGFRL SPRED2 MGAT4A COMTD1 CPA4 CTF1 HIC1 SLC2A12 JADE2 MED24 CARM1 ATP6V0A1 TRIB2 CCL2 NIPSNAP2 ALDH18A1 GABRB3 PTGES RNASE4 PSMA6 ZNF148 GSTM3 OLR1 RAB1A
SS18 GJA1 NANS LAMC1 ZDHHC8 DNAL4 P3H1 TNFAIP3 MN1 ANKS1A KPNA3 CAPZB ISG15 DR1 CTSV KIT RDX RPL29 EML1 HADHA SLC20A2 RHBDL1 TMEM50A SV2A IGFBP4
TOMM22 LOC439949 ALKBH7 TNNT3 ALCAM SMTN CHD5 TOB1 CENPL ERLIN2 CTSL3P ZCCHC14 PDE4C HYAL3 RNF150 CADM4 POGLUT3 IRF9 HS6ST1 TTLL12 ATOH8 CPD JUN INTU LAGE3
CAMKV ELOVL5 TBC1D17 PLEKHM1 PAQR8 RAMP1 RRP9 LOC284023 MTX3 SHD STING1 RTL5 STK39 RABAC1 BCAS4 HIPK2 SLC39A8 FAM114A1 TANC1 LNPK TMEM120A SCARNA9 SLC2A1 TMEM178A GDF15
RFLNB ARMC9 HS1BP3 FOS G3BP2 IRAK2 ZNF395 TNFSF10 CPA6 PIK3R2 PRR14 DACT3 FLT3LG PPP1R2 UBL3 FMN2 ATXN1 ARHGAP10 MAP3K8 SPTY2D1 BOLA3 MC5R BPNT1 SLC35C1 SLC35F2
MXD4 ACSM3 CARD10 ZDHHC17 RABL3 FSTL1 CERCAM MKNK2 APIP CDK6 PPP2R5A SLC9A9 ACACB LBH PDE8B TMEM198 TOP1MT MC1R NECAB3 DDAH2 GMCL1 YME1L1 FAM81A ULK1 PPARGC1A
UAP1L1 CEMIP2 PRKCH ZNF467 ARHGAP1 WHR1 CMYA5 DTNA SYNGR3 USF2 JAZF1 NCAM2 SPRYD3 VTA1 DHCR24 SEC14L1 SCARA3 GNB4 YIF1A STX6 KCNK3 BCL2 PISD LOC541471 SLC29A3
EHD2 SIX5 DMTN IFI44 OPTN DEFB124 PROK2 DPY19L4 PPP3CA-DT BCAT2 EML3 SOX9 FCSK PLPP3 ISL1 HHEX PCSK1N PDGFRB SND1 FZD1 USO1 COG8 MS4A7 STAU2 CEL
PLSCR4 SRR CORO1A PPM1F ELOVL6 ENTPD1 ATP1B1 CBR3 PLD1 BTN3A3 SPATA2 PLAAT4 TMEM140 IL17B PBX3 CD96 FSTL5 BMI1 MCUB PHLDB1 XPR1 REXO1 CCDC47 PIGH TOLLIP
TMEM209 SLC38A7 TMOD1 NDEL1 SHANK2 DSCC1 PRDM10 TGFBRAP1 TBC1D13 CEP164 TAPBP PLLP NIP7 VASH1 WDR41 DNAJC12 GBE1 LMBRD1 CDC42EP2 SLC22A5 CSGALNACT1 HABP4 ANAPC10 YWHAB DBI
